Organism: Homo sapiens
Source: Harmonizome dataset CMAP Signatures of Differentially Expressed Genes for Small Molecules
Set type: small molecule perturbation
Association: gene-small molecule associations by differential expression of gene following small molecule perturbation
Measurement: gene expression by microarray

Increased expression (99):
- A4GALT (alpha 1,4-galactosyltransferase (P1PK blood group))
- AADAC (arylacetamide deacetylase)
- ADAMTS5 (ADAM metallopeptidase with thrombospondin type 1 motif 5)
- ADGRB2 (adhesion G protein-coupled receptor B2)
- AKR1C2 (aldo-keto reductase family 1 member C2)
- AKT3 (AKT serine/threonine kinase 3)
- APC (APC regulator of Wnt signaling pathway)
- ARSD (arylsulfatase D)
- ASCL1 (achaete-scute family bHLH transcription factor 1)
- ATG10 (autophagy related 10)
- B9D1 (B9 domain containing 1)
- BGN (biglycan)
- BTRC (beta-transducin repeat containing E3 ubiquitin protein ligase)
- BUB1 (BUB1 mitotic checkpoint serine/threonine kinase)
- C8orf44 (chromosome 8 putative open reading frame 44)
- CBLIF (cobalamin binding intrinsic factor)
- CD4 (CD4 molecule)
- CD47 (CD47 molecule)
- CDKN1C (cyclin dependent kinase inhibitor 1C)
- CHRNE (cholinergic receptor nicotinic epsilon subunit)
- CLSTN3 (calsyntenin 3)
- CNGA1 (cyclic nucleotide gated channel subunit alpha 1)
- CNPY4 (canopy FGF signaling regulator 4)
- CREB3L1 (cAMP responsive element binding protein 3 like 1)
- EDA (ectodysplasin A)
- EFEMP2 (EGF-like fibulin extracellular matrix protein 2)
- EGR1 (early growth response 1)
- EHD2 (EH domain containing 2)
- EPB41L1 (erythrocyte membrane protein band 4.1 like 1)
- EPX (eosinophil peroxidase)
- FLJ11292
- FLOT1 (flotillin 1)
- FRMD1 (FERM domain containing 1)
- FSHB (follicle stimulating hormone subunit beta)
- GABRA2 (gamma-aminobutyric acid type A receptor subunit alpha2)
- GIPR (gastric inhibitory polypeptide receptor)
- GLRA3 (glycine receptor alpha 3)
- GPR157 (G protein-coupled receptor 157)
- GREB1L (GREB1 like retinoic acid receptor coactivator)
- GSK3A (glycogen synthase kinase 3 alpha)
- GSTT4 (glutathione S-transferase theta 4)
- HFE (homeostatic iron regulator)
- HOXA11 (homeobox A11)
- HUS1 (HUS1 checkpoint clamp component)
- IRS4 (insulin receptor substrate 4)
- KCNN1 (potassium calcium-activated channel subfamily N member 1)
- KRT34 (keratin 34)
- KRT86 (keratin 86)
- LAIR1 (leukocyte associated immunoglobulin like receptor 1)
- LY9 (lymphocyte antigen 9)
- MAPRE2 (microtubule associated protein RP/EB family member 2)
- MASP2 (MBL associated serine protease 2)
- MMP16 (matrix metallopeptidase 16)
- MMP3 (matrix metallopeptidase 3)
- MTRF1L (mitochondrial translation release factor 1 like)
- MYL9 (myosin light chain 9)
- NAA11 (N-alpha-acetyltransferase 11, NatA catalytic subunit)
- NCR2 (natural cytotoxicity triggering receptor 2)
- NF1 (neurofibromin 1)
- OR2F1 (olfactory receptor family 2 subfamily F member 1)
- PALM (paralemmin)
- PCOTH (prostate and testis expressed opposite C1QTNF9B and MIPEP)
- PDPN (podoplanin)
- PEX11A (peroxisomal biogenesis factor 11 alpha)
- PIK3IP1 (phosphoinositide-3-kinase interacting protein 1)
- PIK3R1 (phosphoinositide-3-kinase regulatory subunit 1)
- PILRA (paired immunoglobin like type 2 receptor alpha)
- PLXNC1 (plexin C1)
- POMT2 (protein O-mannosyltransferase 2)
- PRKAR2B (protein kinase cAMP-dependent type II regulatory subunit beta)
- PTAFR (platelet activating factor receptor)
- PTPN21 (protein tyrosine phosphatase non-receptor type 21)
- PTPRB (protein tyrosine phosphatase receptor type B)
- QPCTL (glutaminyl-peptide cyclotransferase like)
- RABEP1 (rabaptin, RAB GTPase binding effector protein 1)
- RASAL2 (RAS protein activator like 2)
- RIPOR2 (RHO family interacting cell polarization regulator 2)
- SEMA4A (semaphorin 4A)
- SFI1 (SFI1 centrin binding protein)
- SIX2 (SIX homeobox 2)
- SLC17A7 (solute carrier family 17 member 7)
- SLC18A2 (solute carrier family 18 member A2)
- SLC68A1 (solute carrier family 68 member 1)
- SLC8A1 (solute carrier family 8 member A1)
- SMPD2 (sphingomyelin phosphodiesterase 2)
- SPRR1B (small proline rich protein 1B)
- SSX3 (SSX family member 3)
- TBCD (tubulin folding cofactor D)
- TBKBP1 (TBK1 binding protein 1)
- TGFA (transforming growth factor alpha)
- TMEM63A (transmembrane protein 63A)
- TNKS (tankyrase)
- TSHR (thyroid stimulating hormone receptor)
- TSPAN32 (tetraspanin 32)
- TTC12 (tetratricopeptide repeat domain 12)
- UST (uronyl 2-sulfotransferase)
- VWA5A (von Willebrand factor A domain containing 5A)
- ZFPL1 (zinc finger protein like 1)
- ZNF268 (zinc finger protein 268)

Decreased expression (99):
- PDE8B (phosphodiesterase 8B)
- ZNF197 (zinc finger protein 197)
- DBF4B (DBF4B-CDC7 kinase regulatory subunit)
- TOM1 (target of myb1 membrane trafficking protein)
- BICRA (BRD4 interacting chromatin remodeling complex associated protein)
- IFNA14 (interferon alpha 14)
- NINJ1 (ninjurin 1)
- YY2 (YY2 transcription factor)
- SULT4A1 (sulfotransferase family 4A member 1)
- HLCS (holocarboxylase synthetase)
- MFGE8 (milk fat globule EGF and factor V/VIII domain containing)
- MICOS10P1 (MICOS10 pseudogene 1)
- MYLIP (myosin regulatory light chain interacting protein)
- PID1 (phosphotyrosine interaction domain containing 1)
- VGF (VGF nerve growth factor inducible)
- CDK6 (cyclin dependent kinase 6)
- ZNF552 (zinc finger protein 552)
- FBRS (fibrosin)
- LRRK1 (leucine rich repeat kinase 1)
- SCAI (suppressor of cancer cell invasion)
- ABCA5 (ATP binding cassette subfamily A member 5)
- P3H1 (prolyl 3-hydroxylase 1)
- P2RY6 (pyrimidinergic receptor P2Y6)
- GTF2I (general transcription factor IIi)
- CNGB3 (cyclic nucleotide gated channel subunit beta 3)
- HOOK1 (hook microtubule tethering protein 1)
- EGFL7 (EGF like domain multiple 7)
- LOC390998
- TTLL7 (tubulin tyrosine ligase like 7)
- SLC22A4 (solute carrier family 22 member 4)
- LINS1 (lines homolog 1)
- CCT6B (chaperonin containing TCP1 subunit 6B)
- IREB2 (iron responsive element binding protein 2)
- ADAP2 (ArfGAP with dual PH domains 2)
- CYP7B1 (cytochrome P450 family 7 subfamily B member 1)
- GNG4 (G protein subunit gamma 4)
- SPTLC3 (serine palmitoyltransferase long chain base subunit 3)
- CLCN2 (chloride voltage-gated channel 2)
- ERMAP (erythroblast membrane associated protein (Scianna blood group))
- NEAT1 (nuclear paraspeckle assembly transcript 1)
- RAC3 (Rac family small GTPase 3)
- DOCK1 (dedicator of cytokinesis 1)
- TINAGL1 (tubulointerstitial nephritis antigen like 1)
- FGL1 (fibrinogen like 1)
- TRPM4 (transient receptor potential cation channel subfamily M member 4)
- ARHGEF28 (Rho guanine nucleotide exchange factor 28)
- MBTPS2 (membrane bound transcription factor peptidase, site 2)
- ZNF230 (zinc finger protein 230)
- NDP (norrin cystine knot growth factor NDP)
- POLR1F (RNA polymerase I subunit F)
- GRAMD1C (GRAM domain containing 1C)
- ZNF34 (zinc finger protein 34)
- GRAMD4 (GRAM domain containing 4)
- PRR14L (proline rich 14 like)
- C1RL (complement C1r subcomponent like)
- ULBP2 (UL16 binding protein 2)
- FGF13 (fibroblast growth factor 13)
- NME5 (NME/NM23 family member 5)
- DBNDD1 (dysbindin domain containing 1)
- ASIC3 (acid sensing ion channel subunit 3)
- ERN2 (endoplasmic reticulum to nucleus signaling 2)
- EPHX2 (epoxide hydrolase 2)
- NPM3 (nucleophosmin/nucleoplasmin 3)
- ALPK1 (alpha kinase 1)
- SLC8B1 (solute carrier family 8 member B1)
- LSM14B (LSM family member 14B)
- EYA4 (EYA transcriptional coactivator and phosphatase 4)
- STEAP4 (STEAP4 metalloreductase)
- CHST2 (carbohydrate sulfotransferase 2)
- MAGEB2 (MAGE family member B2)
- ANXA2P3 (annexin A2 pseudogene 3)
- IL17RB (interleukin 17 receptor B)
- MRM1 (mitochondrial rRNA methyltransferase 1)
- CENPO (centromere protein O)
- APLP1 (amyloid beta precursor like protein 1)
- CXCL3 (C-X-C motif chemokine ligand 3)
- BEX1 (brain expressed X-linked 1)
- TRAPPC14 (trafficking protein particle complex subunit 14)
- POM121 (POM121 transmembrane nucleoporin)
- RPL13P5 (ribosomal protein L13 pseudogene 5)
- ZNF668 (zinc finger protein 668)
- SCAMP5 (secretory carrier membrane protein 5)
- EEIG1 (estrogen-induced osteoclastogenesis regulator 1)
- CCNJL (cyclin J like)
- SPRYD7 (SPRY domain containing 7)
- ZNF862 (zinc finger protein 862)
- MUC3A (mucin 3A, cell surface associated)
- GAL3ST4 (galactose-3-O-sulfotransferase 4)
- HLA-J (major histocompatibility complex, class I, J (pseudogene))
- SOD3 (superoxide dismutase 3)
- ACBD4 (acyl-CoA binding domain containing 4)
- LYL1 (LYL1 basic helix-loop-helix family member)
- BTC (betacellulin)
- VN1R1 (vomeronasal 1 receptor 1)
- PIK3R2 (phosphoinositide-3-kinase regulatory subunit 2)
- TRIM25 (tripartite motif containing 25)
- WFDC2 (WAP four-disulfide core domain 2)
- LRP2 (LDL receptor related protein 2)
- LOC729164

Gene set: meprylcaine-5723
